Organism: Mus musculus
Source: Enrichr library RNAseq Automatic GEO Signatures Mouse
Set type: genes differentially expressed between conditions of a GEO RNA-seq study

Up-regulated or higher (249):
1700007E05Rik, AC125149.3, Adar, Adat3, Agrn, Anpep, Ap5z1, Apoe, Arhgap22, Arhgap33, Arhgef12, Arid1a, Arid5a, Arid5b, Atp9b, Atxn2l, Bbs1, BC016579, BC022960, Bcar1, Bnip5, Brf1, Brpf1, Card9, Catip,
Cbarp, Ccdc85b, Ccdc88b, Ccdc9, Ccnd1, Ccr7, Cd27, Cds1, Cenpf, Cep164, Cic, Clasrp, Clk2, Coro7, Cox6b2, Cracr2b, Cspp1, Cxxc1, Dclre1c, Dgki, Dock7, Dus3l, Dvl1, Dxo, E4f1,
Edc4, Erdr1x, Espl1, Fam193b, Fam234b, Fam43a, Fbxl22, Fbxw9, Fcrl1, Fgd2, Fhad1, Fhip2b, Fnbp4, Gas2l3, Gigyf1, Git1, Gm10075, Gm10382, Gm13146, Gm14308, Gm14681, Gm17815, Gm20605, Gm20683, GM21958,
GM28555, Gm3604, Gm4366, GM43796, Gm5127, Gm5721, Gm6264, Gm6345, Gmip, Gnat1, Got2-ps1, Gpatch3, Gprasp1, Gps2, Gria3, Gtpbp6, H1f1, H1f3, H2ac18, H2ac7, H2bc13, H2bc14, H2bc3, H3c1, H3c13,
H3c15, H4c12, H4c17, H4c4, H4c6, Haghl, Haus5, Hectd4, Helz2, Hipk2, HIST1H2AP, Hmg20b, Hoxa9, Hspa1b, Iffo1, Ifi205, Igfbp6, Igfbp7, Igflr1, Il15, Insrr, Iqgap3, Itga5, Kat6b, Kcnma1,
Kif14, Kif21b, Kmt2b, Kmt5c, Kri1, Lactbl1, Lpin2, Sap25, Ltbp1, Map1s, Mapk8ip3, Marco, Mast3, Mbd6, Mc1r, Mctp2, Med12, Meis1, Mgl2, Mink1, Morc2a, Mthfr, Mtrnr2l7, Mus81, Ncoa5,
Neurl4, Nfkbid, Npr2, Pcdhga10, Pcnx3, Pcyt2, Pde4a, Pdgfrb, Pgghg, Phf12, Pin4, Plcb3, Plcxd1, Plec, Plekhg2, Plppr3, Pom121, Porcn, Ppp1r13l, Ppp1r37, Prr12, Ptch1, Ptpn23, Pwwp3a, Rabggta,
Rad9a, Rapgef3, Rasa4, Rasgef1b, Rasgrp3, Rexo1, Rfx1, Rfxank, Rgl2, Rictor, Rnf126, Rnf213, Rnf223, Rpl31-ps16, Rps13-ps4, Rps26-ps1, Rps6kb2, Safb, Safb2, Samd1, Sap30l, Sbf1, Sec14l4, Secisbp2, Setd1a,
Sgsm1, Sh3gl1, Sipa1, Skic2, Slc16a6, Slc25a22, Slc26a11, Slc36a2, Slc39a13, Slc7a6os, Spry1, Srebf1, Stap2, Stk11, Stk32c, Syne3, Szt2, Taf1c, Tepsin, Tmem259, Tmod2, Tmprss3, Tmt1a3, Tnk2, Tnnt1,
Tnrc18, Trim36, Tspyl2, Tyr, Vangl2, Vps11, Vps18, Wfikkn1, Xlr4c, Zbtb17, Zc3h12a, Zc3h4, Zc3h7a, Zfp276, Zfp335, Zfp512b, Zfp54, Zfp592, Zfp607b, Zfp653, Zfp692, Zfp781b, Zfp951, Zmym3

Down-regulated or lower (250):
Vkorc1, Gm36189, Gmpr, Fer, Agpat4, Vcam1, Dock9, Dmkn, Gm8210, Col4a4, Gm14295, Spcs1, Zfp93, Ntpcr, Gatm, Pawr, As3mt, Gm14421, H2-T27, Rnaset2b, Taf9b, Dnaaf10, Bkgd, Uap1, Tmem98,
Diaph3, Hnf4a, Elovl4, Gm12693, Dusp14, Fgf5, Cst7, Entpd5, Ect2l, Armc8, Mansc1, Gm13736, Gm5138, Rpl23a-ps3, Mmgt1, Clec2h, Ebpl, Cpq, Mcee, Pin4-ps, Fnbp1l, Ddx19b, Diras2, Erp44, Stt3a,
Cyb561, Mfap3l, Isoc1, Aldh9a1, Ckmt1, Raet1e, Clstn3, Nacc2, Kdelr2, Emc2, Ctla2a, Kif24, P3h4, Ica1, Nim1k, Slc38a6, Afap1, Tnik, Adam3, Lbp, Btd, Kpna2rt, RP23-74O12.8, Gstt3, Rpl9-ps4,
Cntln, Tmem9, Jag1, Tpt1-ps3, Gsto1, Slc28a3, Cab39l, Kdelr1, Tmem47, Cyb5a, Rps8-ps1, Smn1, Bet1, Gm11531, Smim19, Gm4149, Prkar2b, Bpgm, Ttll7, Gm13230, Mpzl1, Aff2, Cyp39a1, Stc2, Gbp6,
Efr3b, Gm13493, Suclg2, Cdc73, Gm13841, Zfp708, Pla2g12a, Col26a1, Arhgef17, Lrrc8b, Eif4a-ps4, Pecr, Cbr4, Cldn15, Gm12191, Myo10, Gm14434, Susd5, Ptgr3, Sec11a, Six2, 4930556J24Rik, Sdhd, Gm12918, Rsph3b,
Prkra, Gm12912, Abhd4, Otos, Lipo3, Dsel, Nrg4, Rbbp9, Ccdc90b, Dync2li1, Ap3s1, Usp46, Tceal9, Ccdc149, Rbm20, Pbx3, Pdia5, Upk1a, Gm2574, Gstm2, Schip1, Lmbr1, Ssr3, GM9864, Vmn2r-ps139,
Muc13, Ccm2l, Gm4518, Gm14730, Ccdc117, Ech1, Nucb2, Glce, Gm6882, Ecd, Klhl8, Mrap, Zfp575, Iqcg, Apon, Gm12106, 1810062G17Rik, Rnase10, Rps27a-ps3, Zfp998, Zscan22, Ocstamp, Flywch2, Pmp22, Ostc,
Slain1, Erg28, Spocd1, Ppfibp1, Aldh5a1, Strc, Gm7964, Hnmt, Apln, Mmp28, Gm6563, Glo1, Gm10916, Nat14, Spcs3, Ly6c2, Slc35g3, Ctnna2, Slc16a12, Rpl15-ps3, Srp54b, Uqcrb, Gng5, Bcap29, Rab3gap1,
Pnp, Gm13461, Gm7488, Gm20547, Gm18537, Rpl14-ps1, BC064078, Mtx2, Ube3d, Gm5855, Paqr5, Impa1, Gm6286, Grsf1, Vill, Fbxl2, Rida, Tmem167, Apold1, Rpl39-ps1, Thy1, Eid2, Gm14325, Tm7sf3, Gorasp2,
Gm6863, Pxylp1, Auts2, Ctla2b, Zranb2, Slc25a17, Akr1c13, Clu, Paip2b, Acyp1, Mpc1, Adprhl1, Zfp459, Selenof, Prxl2b, Nudt16, Zfp770, Arl9, Pou4f1, Pdk3, Adissp, Eif3m, Tars3, Gid4, Fundc2

Set: Jmjd1C Hoxa9 Meis1 Leukemia GSE75580 1
Study: GSE75580
